Gene set: CPC017 NPC 24H-picotamide monohydrate-10.0
Species: Homo sapiens
Database: Enrichr library LINCS L1000 Chem Pert
Set type: genes differentially expressed after treatment with a drug or compound
Resource: https://clue.io/

Up-regulated or higher (41):
- BMP10 (bone morphogenetic protein 10)
- HMGA2 (high mobility group AT-hook 2)
- AP1S1 (adaptor related protein complex 1 subunit sigma 1)
- DNAH3 (dynein axonemal heavy chain 3)
- CD47 (CD47 molecule)
- SPAG4 (sperm associated antigen 4)
- GAS2 (growth arrest specific 2)
- BBS4 (Bardet-Biedl syndrome 4)
- ADRA2A (adrenoceptor alpha 2A)
- SPICE1 (spindle and centriole associated protein 1)
- ITGA2B (integrin subunit alpha 2b)
- MYO1F (myosin IF)
- EHD2 (EH domain containing 2)
- ASPH (aspartate beta-hydroxylase)
- DPF2 (double PHD fingers 2)
- CACNA1G (calcium voltage-gated channel subunit alpha1 G)
- KDM4A (lysine demethylase 4A)
- CEP104 (centrosomal protein 104)
- SHTN1 (shootin 1)
- PPARG (peroxisome proliferator activated receptor gamma)
- HACL2 (2-hydroxyacyl-CoA lyase 2)
- HOXA11 (homeobox A11)
- SMAD3 (SMAD family member 3)
- AAGAB (alpha and gamma adaptin binding protein)
- GNA11 (G protein subunit alpha 11)
- L1CAM (L1 cell adhesion molecule)
- CYP1A2 (cytochrome P450 family 1 subfamily A member 2)
- C1orf35 (chromosome 1 open reading frame 35)
- PAGR1 (PAXIP1 associated glutamate rich protein 1)
- LDB3 (LIM domain binding 3)
- ULK2 (unc-51 like autophagy activating kinase 2)
- SPDL1 (spindle apparatus coiled-coil protein 1)
- CAPZA2 (capping actin protein of muscle Z-line subunit alpha 2)
- BBS9 (Bardet-Biedl syndrome 9)
- ADRA2B (adrenoceptor alpha 2B)
- LSM14A (LSM14A mRNA processing body assembly factor)
- BEX4 (brain expressed X-linked 4)
- PRPF4 (pre-mRNA splicing tri-snRNP complex factor PRPF4)
- AHNAK (AHNAK nucleoprotein)
- DMWD (DM1 locus, WD repeat containing)
- CCL18 (C-C motif chemokine ligand 18)

Down-regulated or lower (43):
BLCAP DEPDC5 HNRNPL LSR CD7 DLEC1 MYDGF CLCN7 ANAPC5 PNLIPRP2 PLA2G4A FAM215A ADCY2 PMP22 COG7 WASHC5 NR2F6 TSEN2 ALPG NRIP2 ST3GAL6 ACAT2 PMPCA MRPS2 CD207
PIN1 RARB FBP2 FAM120A ATP2B1 DMAC2L MACF1 LMF2 ZNF586 BTF3 ERC2-IT1 CD84 FZD7 NPBWR2 HARS1 IDH2 ALDOB KHDC4
